Organism: Rattus norvegicus
Source: Enrichr library DrugMatrix
Set type: genes differentially expressed in rat or human cells and tissues after a compound
Resource: https://ntp.niehs.nih.gov/drugmatrix/

Up-regulated or higher (288):
Abcb6, Acp5, Acsl4, Acyp1, Adgre5, Adora3, Alox15, Alox5ap, Alpk3, Amfr, Anapc15, Ap1s2, Apoa1, Arl5c, Asic3, Asns, Asxl1, Atosb, B3GNT1, Baat, Banf1, Baz1b, Bcas2, Bnip3l, Bola1,
Bpgm, Brd2, Bud31, C1qa, Canx, Capg, Capn15, Carhsp1, Cbx5, Ccl6, Ccng1, Ccni, Cd320, Cd47, Cd53, Cd74, Cdc42, Cdk1, Cdkn3, Cdr2, Cert1, Chst12, Cib1, Cish, Clk3,
Clybl, Cma1, Cndp1, Cnppd1, Cog2, Col10a1, Col1a1, Col9a2, Copz1, Cotl1, Cox7a2l, Cpne3, Creg1, Cstb, Ctdsp1, Ctla2a, Cxhxorf38, Cxxc5, Cyb5a, Cyp2c22, Dapk1, Ddx27, Deaf1, Degs1, Dennd4b,
Dennd5a, Dhrs1, Dnpep, Dohh, Dpf1, Drosha, Dusp2, Dynll1, Echdc2, Efnb3, Eif3g, Eif3h, Eif4e2, Erp29, Exoc3l4, Faap24, Fam89b, Farsb, Fbxo7, Fcna, Fcnb, Fip1l1, Flna, Fn3k, Foxa3,
Fth1, Gars1, Gata1, Gda, Ghdc, Gldc, Glmp, Glod5, Grn, Gss, Gsta2, Gypc, H1f0, Hacd2, Hal, Hbs1l, Hdgfl2, Hemgn, HIST1H4B, Hmga2, Hmgb2, Hmox1, Hp, Hrg, Hspa8,
Ibsp, Id3, Inhbe, Irf7, Isca1, Isca2, Itm2c, Jkamp, Katnbl1, Kcnn4, Kdelr1, Kel, Lamp1, Lamtor1, Lrba, Lsm14a, Lsm5, Lsp1, Lyl1, Maf1, Map2k5, Mcm4, Med1, Med10, Med25,
Mgat3, Mknk1, Mkrn1, Mmp2, Mob1a, Morc3, Mpp1, Mrpl16, Mrpl45, Mrps12, Mrps5, Msrb1, Mthfd2, Myadm, Mybl2, Neu2, Nlgn2, Nme1, Nptxr, Nrbp1, Nsmaf, Nup88, Oas1k, Or7a38e, Orm1,
Pan3, Papss1, Pcmtd2, Pecr, Pkd2, Pklr, Plac8, Pld2, Pnrc2, Pola2, Polr2g, Polr2i, Popdc2, Ppm1a, Ppp4r3a, Prc1, Prelid1, Prf1, Prr14, Psmb3, Psmd11, Psmd4, Pttg1ip, Pygo2, Rac1,
Racgap1, Rai14, Rassf5, Rbm22, RGD1563521, RGD1564906, Rgr, Rheb, Rhoa, Rhoc, Rnf10, Rnf5, Rpl12, Rpl21, Rpl39, Rpl6, Rps11, Rps19, Rps20, Rps6, Rsad2, RT1-Da, Rtl8a, S100a9, Samd9,
Sars1, Scn4a, Sdf4, Sdhb, Septin1, Serpina3m, Serpini2, Sert1, Setd1a, Sf3b2, Sft2d1, Slc3a2, Slc40a1, Slc6a18, Slc7a7, Slc7a9, Smad5, Smco4, Smox, Snx3, Sparc, Spats2, Spc24, Spp1, Ssna1,
St3gal5, Stat2, Stk38, Stmp1, Stradb, Stx1b, Sub1, Taldo1, Tbca, Tcp1, Tfrc, Thpol1, Tjap1, Tmcc2, Tmem158, Tmem176a, Tmem41a, Tnf, Tnfsf12, Tomm22, Tprg1l, Tpsb2, Trappc1, Triobp, Tsc22d4,
Ttc1, Tubb4b, Txn1, Tyrobp, Ubqln1, Uqcrc2, Urah, Usp2, Utp3, Wbp2, Ypel3, Zfp830, Zranb3

Down-regulated or lower (312):
Myo9b, Sod1, Ncaph2, Rpl32, Eif5b-ps1, Tmed2, Raly, LOC120102456, Selenow, Mdh2, Hsbp1, Slc4a1, Eef1g, Cdip1, Alad, Wdr13, Pmpca, Akap8, G3bp2, Cycs, Rbm3, Eif2s2, Sec11c, Gpha2, Ppp1r21,
Rpl29, Ggh, Srsf5, Psme3, Nr1h2, Ogt, Ctbp1, Brd7, Gnai3, Rps17, Mki67, S100a4, Lage3, Polr2c, Cdc25b, Nup107, Anp32e, Fen1, Rab27a, Anxa1, Clta, Muc17, Akap17a, Stmn1, Abcb10,
Babam2, Alas2, Srgn, Igfbp5, Nedd4l, Tacr1, Slc7a12, Axin1, Pglyrp1, Fam117a, Zcchc7, Cblb, Cnot9, Abcf1, Immt, Kmt5a, Tpp2, Ppp1cb, Derl1, Brk1, Sdhd, Ltap1, Psmd3, Fgf9, Nup210,
Bzw1, Rfc3, Rps3a, Mtmr2, Vsir, Gdi2, Tfam, Fbxw5, Lgalsl, LOC366772, Sdcbp, Minpp1, Csnk1d, Mast3, Ifngr1, Rnaset2, Gmfg, Arl6ip5, Fhl1, Tln2, Dync1i2, C17h6orf62-ps1, Nap1l4, Incenp, Memo1,
Mrfap1, Rb1, Cltc, Nap1l1, Glul, Cd36, Wipf1, Sfpq, Atp5mc1, Tacc3, Gabarap, Paics, Cox7b, Syvn1, Npy, Ahcy, Hk1, Plcg2, Ube2b, Myo9a, Eif3a, Rps8, Adss2, Mrps35, Cyp1a1,
Tnrc6b, Pck2, Abi1, Ldha, S100b, Slc25a3, Brox, Atp5f1a, Hnrnpm, Hprt1, Nudt4, Arpc1b, Lig4, Lyz2, Rrm1, Xpo1, Dnmt1, Calm2, Rpia, Cfl1, Hmbs, Fam120a, Hectd1, Pnp, Snrpel1,
Akt2, Dock8, Cryzl1, Uqcrh, Mmp9, Dazap1, Mpst, Arf5, Ybx3, Cr1l, Zc3h15-ps3, Rnps1, H2ax, Pts, Akt1, Cmtm7, Acta2, Psma5, Cdc50a, Nisch, Tpm4, Pdia3, Nmnat3, Pabir1, Ldhal1,
Psmc2, Cox5a, Arrb2, Sptbn1, Ncapd2, Auh, Btf3, Npm1, Slpi, Hspa5, Rita1, Fermt3, Furin, Gatad1, Arhgdib, Vdac3, Cdca4, Churc1, Ets1, Pgk1, Topbp1, F5, Slc30a9, Hnrnpa1, Atp5f1c,
Rpsa, Pacsin2, Cnn2, Kcna2, Ran, Med24, Rbm8a, Rpl10, Ttyh3, Trak2, Ewsr1, Ccna2, Nxt1, Lcn2, Prps1, Cd63, Atp1b3, Cxcl12, Cept1, Cd48, Ctsz, Dus1l, Lgals3, Jchain, Usp7,
Rack1, Dot1l, Rab11b, Selenof, Eef1e1, Arap1, Psma2, Inpp5b, Dcun1d5, Atp5mf, Tmem14c, Ybx1, Tubb5, Ppp1cc, Msh2, Nme2, Eef1b2, Zfp638, Micos10, Crlf3, Rpl10a, Pacc1, Ceacam1, Rps15, Adsl,
Macroh2a1, Coxfa4l3, Prph, Irak1, Ivns1abp, Rps10, Rps5, Son, Rbbp7, Pi4ka, Spop, Neu1, Myh9, Ca2, Vim, Os9, Ptpn18, Prg2, Swi5, Dek, Ppp1r9b, Ppif, Ube2j2, Chchd3, Eif2s1,
Tuba1b, Ceacam9, Rbm39, Als2cl, Vmp1, Ptpa, Ap2m1, H2az2, Sephs2, Actr10, Rps7-ps20, Lbr, Dstn, Hnrnpk, Xpo7, Atp5mc2, Zfp36l2, Lcp1, Serf2, Rfwd3, Usp14, Rrp7a, Uba2, Tln1, Tagln2,
Cops2, Mcm5, P4hb, Rad23b, Psmb7, Csrp1, Cnot10, Pon2, Chtopl1, Nnt, Itgb1, Uso1

Set: Bisphenol A-100 mg/kg in Corn Oil-Rat-Bone marrow-0.25d
